# Fluvoxamine_NCI-H661

Organism: Homo sapiens
Source: Harmonizome dataset Tahoe Therapeutics Tahoe 100M Perturbation Atlas
Set type: drug perturbation
Association: gene-drug perturbation associations by differential expression of gene following drug perturbation
Measurement: gene expression by RNA-seq

Fluvoxamine perturbation in NCI-H661 cell line (Tahoe Therapeutics)

Increased expression (100):
- TSC22D2 (TSC22 domain family member 2)
- HNRNPU (heterogeneous nuclear ribonucleoprotein U)
- EEF2 (eukaryotic translation elongation factor 2)
- RPL3 (ribosomal protein L3)
- ENAH (ENAH actin regulator)
- SUPT5H (SPT5 homolog, DSIF elongation factor subunit)
- EEF1A1 (eukaryotic translation elongation factor 1 alpha 1)
- MYH9 (myosin heavy chain 9)
- PEG10 (paternally expressed 10)
- TRIO (trio Rho guanine nucleotide exchange factor)
- PLPP1 (phospholipid phosphatase 1)
- HDAC9 (histone deacetylase 9)
- DYRK1A (dual specificity tyrosine phosphorylation regulated kinase 1A)
- NCKAP1 (NCK associated protein 1)
- NTM (neurotrimin)
- ITGAV (integrin subunit alpha V)
- WDR43 (WD repeat domain 43)
- KMT2C (lysine methyltransferase 2C)
- ADAM9 (ADAM metallopeptidase domain 9)
- IGF1R (insulin like growth factor 1 receptor)
- RBM20 (RNA binding motif protein 20)
- FNDC3B (fibronectin type III domain containing 3B)
- THBS1 (thrombospondin 1)
- GPC3 (glypican 3)
- IMMP2L (inner mitochondrial membrane peptidase subunit 2)
- HSP90AB1 (heat shock protein 90 alpha family class B member 1)
- PRTG (protogenin)
- DST (dystonin)
- IGF2BP3 (insulin like growth factor 2 mRNA binding protein 3)
- NPM1 (nucleophosmin 1)
- MED13L (mediator complex subunit 13L)
- ZEB2 (zinc finger E-box binding homeobox 2)
- PGK1 (phosphoglycerate kinase 1)
- ZNF292 (zinc finger protein 292)
- HNRNPA2B1 (heterogeneous nuclear ribonucleoprotein A2/B1)
- ADGRV1 (adhesion G protein-coupled receptor V1)
- SYNCRIP (synaptotagmin binding cytoplasmic RNA interacting protein)
- HNRNPH3 (heterogeneous nuclear ribonucleoprotein H3)
- PUM1 (pumilio RNA binding family member 1)
- RPL5 (ribosomal protein L5)
- SAMD4A (sterile alpha motif domain containing 4A)
- COL5A2 (collagen type V alpha 2 chain)
- CTNNA2 (catenin alpha 2)
- SNRNP200 (small nuclear ribonucleoprotein U5 subunit 200)
- CAP1 (cyclase associated actin cytoskeleton regulatory protein 1)
- PPP4R1 (protein phosphatase 4 regulatory subunit 1)
- PPP1R12A (protein phosphatase 1 regulatory subunit 12A)
- SFPQ (splicing factor proline and glutamine rich)
- ACTN4 (actinin alpha 4)
- BMPR2 (bone morphogenetic protein receptor type 2)
- FLNA (filamin A)
- DDX3X (DEAD-box helicase 3 X-linked)
- CDC73 (cell division cycle 73)
- ADGRL2 (adhesion G protein-coupled receptor L2)
- LOC112694756 (uncharaterized LOC112694756)
- FUBP1 (far upstream element binding protein 1)
- PLEKHB2 (pleckstrin homology domain containing B2)
- NONO (non-POU domain containing octamer binding)
- ATP5F1B (ATP synthase F1 subunit beta)
- HNRNPDL (heterogeneous nuclear ribonucleoprotein D like)
- CDH6 (cadherin 6)
- PRKDC (protein kinase, DNA-activated, catalytic subunit)
- ZFAND3 (zinc finger AN1-type containing 3)
- EIF3A (eukaryotic translation initiation factor 3 subunit A)
- FUS (FUS DNA/RNA binding protein)
- HSPD1 (heat shock protein family D (Hsp60) member 1)
- DNAJC5 (DnaJ heat shock protein family (Hsp40) member C5)
- MEMO1 (mediator of cell motility 1)
- PAPOLA (poly(A) polymerase alpha)
- RERE (arginine-glutamic acid dipeptide repeats)
- SRRM2 (serine/arginine repetitive matrix 2)
- CDH4 (cadherin 4)
- DOCK5 (dedicator of cytokinesis 5)
- HNRNPL (heterogeneous nuclear ribonucleoprotein L)
- GASK1B (golgi associated kinase 1B)
- GSE1 (Gse1 coiled-coil protein)
- RAD23B (RAD23 nucleotide excision repair protein B)
- PARD3B (par-3 family cell polarity regulator beta)
- SEMA3E (semaphorin 3E)
- KIF1B (kinesin family member 1B)
- EWSR1 (EWS RNA binding protein 1)
- FAM168B (family with sequence similarity 168 member B)
- DDAH1 (dimethylarginine dimethylaminohydrolase 1)
- USP3 (ubiquitin specific peptidase 3)
- MTCL1 (microtubule crosslinking factor 1)
- HNRNPA1 (heterogeneous nuclear ribonucleoprotein A1)
- MED12L (mediator complex subunit 12L)
- RAPH1 (Ras association (RalGDS/AF-6) and pleckstrin homology domains 1)
- NUP58 (nucleoporin 58)
- RPL4 (ribosomal protein L4)
- BCLAF1 (BCL2 associated transcription factor 1)
- DIP2B (DIP2 acetate--CoA ligase B (putative))
- PICALM (phosphatidylinositol binding clathrin assembly protein)
- BAZ2A (bromodomain adjacent to zinc finger domain 2A)
- EIF3E (eukaryotic translation initiation factor 3 subunit E)
- MTF2 (metal response element binding transcription factor 2)
- KDM3A (lysine demethylase 3A)
- ANXA1 (annexin A1)
- APP (amyloid beta precursor protein)
- PACSIN2 (protein kinase C and casein kinase substrate in neurons 2)

Decreased expression (100):
- VIM (vimentin)
- PTMA (prothymosin alpha)
- TOP2A (DNA topoisomerase II alpha)
- HSP90B1 (heat shock protein 90 beta family member 1)
- GAPDH (glyceraldehyde-3-phosphate dehydrogenase)
- HSPA5 (heat shock protein family A (Hsp70) member 5)
- TMSB10 (thymosin beta 10)
- HSP90AA1 (heat shock protein 90 alpha family class A member 1)
- ARL6IP1 (ARL6 interacting reticulophagy regulator 1)
- NUCKS1 (nuclear casein kinase and cyclin dependent kinase substrate 1)
- MDK (midkine)
- RPS16 (ribosomal protein S16)
- RPLP1 (ribosomal protein lateral stalk subunit P1)
- TPT1 (tumor protein, translationally-controlled 1)
- RPS8 (ribosomal protein S8)
- MARCKS (myristoylated alanine rich protein kinase C substrate)
- CENPF (centromere protein F)
- RPLP0 (ribosomal protein lateral stalk subunit P0)
- FTL (ferritin light chain)
- PCLO (piccolo presynaptic cytomatrix protein)
- RPL35A (ribosomal protein L35a)
- PSMA7 (proteasome 20S subunit alpha 7)
- RPL19 (ribosomal protein L19)
- HMGB2 (high mobility group box 2)
- SGO2 (shugoshin 2)
- NIPBL (NIPBL cohesin loading factor)
- YWHAB (tyrosine 3-monooxygenase/tryptophan 5-monooxygenase activation protein beta)
- PFN1 (profilin 1)
- MYL12B (myosin light chain 12B)
- EIF1 (eukaryotic translation initiation factor 1)
- HMGB1 (high mobility group box 1)
- COL3A1 (collagen type III alpha 1 chain)
- RPS19 (ribosomal protein S19)
- RPS21 (ribosomal protein S21)
- NDRG1 (N-myc downstream regulated 1)
- AHNAK (AHNAK nucleoprotein)
- SMC4 (structural maintenance of chromosomes 4)
- CKAP2 (cytoskeleton associated protein 2)
- RPL34 (ribosomal protein L34)
- BBX (BBX high mobility group box domain containing)
- GNAS (GNAS complex locus)
- RPL12 (ribosomal protein L12)
- ERC2 (ELKS/RAB6-interacting/CAST family member 2)
- RPS24 (ribosomal protein S24)
- RPS25 (ribosomal protein S25)
- LOC102724023 (glutamine amidotransferase class 1 domain containing 3B)
- RPS5 (ribosomal protein S5)
- SF3B2 (splicing factor 3b subunit 2)
- SETD5 (SET domain containing 5)
- RPS6 (ribosomal protein S6)
- MORF4L2 (mortality factor 4 like 2)
- DCAF7 (DDB1 and CUL4 associated factor 7)
- PPDPF (pancreatic progenitor cell differentiation and proliferation factor)
- RPL31 (ribosomal protein L31)
- RPS13 (ribosomal protein S13)
- CALM2 (calmodulin 2)
- RPS27A (ribosomal protein S27a)
- PCDH9 (protocadherin 9)
- RPL28 (ribosomal protein L28)
- CENPE (centromere protein E)
- TPR (translocated promoter region, nuclear basket protein)
- HIP1 (huntingtin interacting protein 1)
- SLC38A2 (solute carrier family 38 member 2)
- HMGA1 (high mobility group AT-hook 1)
- B2M (beta-2-microglobulin)
- CANX (calnexin)
- RABGEF1 (RAB guanine nucleotide exchange factor 1)
- KPNB1 (karyopherin subunit beta 1)
- ASTN2 (astrotactin 2)
- CAPZA1 (capping actin protein of muscle Z-line subunit alpha 1)
- AK1 (adenylate kinase 1)
- MED13 (mediator complex subunit 13)
- ASPH (aspartate beta-hydroxylase)
- DPYD (dihydropyrimidine dehydrogenase)
- KDM2A (lysine demethylase 2A)
- FTH1 (ferritin heavy chain 1)
- DNAJA1 (DnaJ heat shock protein family (Hsp40) member A1)
- YWHAE (tyrosine 3-monooxygenase/tryptophan 5-monooxygenase activation protein epsilon)
- MKI67 (marker of proliferation Ki-67)
- BRAF (B-Raf proto-oncogene, serine/threonine kinase)
- IRF2BP2 (interferon regulatory factor 2 binding protein 2)
- LSM14A (LSM14A mRNA processing body assembly factor)
- SKP1 (S-phase kinase associated protein 1)
- RPL26 (ribosomal protein L26)
- ZMYND8 (zinc finger MYND-type containing 8)
- SRP14 (signal recognition particle 14)
- PRR11 (proline rich 11)
- DDX17 (DEAD-box helicase 17)
- RTN3 (reticulon 3)
- LRRFIP1 (LRR binding FLII interacting protein 1)
- TUBA1B (tubulin alpha 1b)
- DCBLD2 (discoidin, CUB and LCCL domain containing 2)
- SYNE2 (spectrin repeat containing nuclear envelope protein 2)
- RPS11 (ribosomal protein S11)
- TAX1BP1 (Tax1 binding protein 1)
- TUT4 (terminal uridylyl transferase 4)
- SMCHD1 (structural maintenance of chromosomes flexible hinge domain containing 1)
- G2E3 (G2/M-phase specific E3 ubiquitin protein ligase)
- ZBTB20 (zinc finger and BTB domain containing 20)
- BPTF (bromodomain PHD finger transcription factor)
